PIK3CA.PIK3CB.PIK3CD.PIK3CG ERG011 VCAP 6H:BRD-K60866521-001-02-2:10
Homo sapiens, KEA3, L1000FWD kinase drug targets library

Content: genes that change under drugs that target the kinase (L1000)

Genes (436):
ABAT, ABI1, ACKR3, ACTC1, ACTG2, ADAM17, ADGRA2, ADGRG2, ADH5, ADM, ADORA2B, AGT, AHCYL1, AHNAK2, AHSG, AK2, AKAP1, AKR1B1, AKR1C3, ALCAM, ALDOA, ANGPT1, ANXA1, AP1S2, APOA2,
APOBEC3B, APOH, AQP1, AQP3, AQP4, ARF6, ARG1, ARG2, ARHGEF6, ARPC4, ASS1, ASXL2, ATF5, ATP1A2, ATP2B4, ATXN10, AXL, BACE2, BASP1, BCAS2, BET1, BEX1, BEX4, BGN, BIK,
BPI, C1QA, C1QB, CALML5, CASQ2, CAV1, CAV2, CBR3, CCDC86, CCDC90B, CCN1, CCND1, CD24, CD302, CD52, CD74, CD79B, CDA, CDC25B, CDC42, CDC45, CDCA4, CDH13, CDKN1B, CDKN1C,
CDS2, CEACAM8, CELF2, CFLAR, CHN1, CHST15, CLDN4, CLIC4, CLU, CNN3, CNTNAP2, COCH, COG5, COL16A1, CORO1A, COXFA4L2, CP, CPE, CPT1A, CREB3L1, CTSG, CUEDC1, CXCL13, CXCL14, CXCL8,
CYP1B1, CYP26B1, DAB2, DDIT4, DDX21, DEFA4, DEFB1, DESI2, DHCR7, DIPK1A, DKK1, DLK1, DMD, DNAJC12, DNAJC9, DPP4, DPYSL3, DR1, ECD, EDNRB, EFHC1, EFNB2, ELANE, ELOVL5, ENC1,
ENO1, EPHA3, EPRS1, EPS8, ERC1, ESRP1, ESRP2, ETV5, EZR, F13A1, FBLN5, FBP1, FCGBP, FGFR3, FLNA, FLNB, FLNC, FLOT1, FN1, FRYL, FSTL1, FUT4, FZD5, GAL, GASK1B,
GATA3, GATA6, GATM, GDF15, GDI2, GJA1, GMPR, GNAI1, GNG11, GOLGA8A, GPC4, GPI, GPM6A, GPRC5A, GPX1, GRB7, GREM1, GSN, GSTO1, GTPBP1, GULP1, GYG1, GZMK, HAPLN1, HBB,
HEG1, HEPH, HLA-DMB, HLA-DPB1, HMGB1, HNMT, HNRNPH1, HOPX, HOXA5, HOXB6, HPRT1, HPSE, HSD17B12, HSD17B6, HSPA9, HSPB7, HSPG2, IARS2, ICAM1, ID1, ID3, IDE, IDH2, IFI27, IFITM1,
IFT27, IGFBP1, IGFBP5, IGHD, IGL, IL17RB, IL1R2, IL2RG, IL6ST, INHBA, INSIG1, IRS2, ISG15, ITGA3, ITGAM, ITM2A, ITPR3, ITPRID2, JCHAIN, KANK1, KCNE4, KCTD12, KIF14, KLF2, KLF9,
KPNB1, KRCC1, KRT17, KRT18, KRT8, LAMB3, LAMC2, LAPTM4B, LAPTM5, LDB3, LDHB, LEF1, LIPG, LMBRD1, LRIG1, LRRC17, LTF, LXN, LYZ, MAB21L2, MAF, MAFB, MAGEA12, MAGEA3, MAGEA6,
MAOA, MAP7, MAVS, MDK, ME1, MED13L, MET, MFAP5, MFHAS1, MICAL2, MME, MMP10, MMP13, MMP8, MPC2, MSH6, MSMB, MTF2, N4BP2L2, NAA35, NAMPT, NCOA2, NEB, NFATC3, NFIL3,
NMNAT2, NMU, NOP14, NOTCH2, NOTCH3, NPTX2, NPY, NPY1R, NQO1, NR0B1, NR2F2, NR2F6, NRP1, NTS, NUDT3, NUP50, ORM1, OSBPL1A, OSR2, OXA1L, OXSR1, PACSIN2, PAN2, PDCD4, PDCD6,
PDGFRA, PDK4, PDZD2, PDZRN3, PEG10, PER2, PGBD5, PIEZO1, PIK3CA, PIK3R1, PLAAT1, PLAC8, PLCB1, PLN, PLOD2, PLPP3, PMAIP1, POLD4, PPM1B, PPP1R1A, PPP4R3A, PRKAR2B, PRKCB, PROS1, PRSS21,
PTGER2, PTP4A1, PTPRK, PXDN, RABGAP1L, RAP2B, RARRES1, RARRES2, RBM25, RBX1, REEP5, RFC2, RGS1, RGS13, RHAG, RNASE3, RNASE4, RPL39L, S100P, SAMM50, SCYL3, SDC2, SEPHS1, SERPINB2, SERPINB9,
SH3YL1, SIK1, SLAMF1, SLC12A2, SLC14A1, SLC16A6, SLC2A3, SLC35G2, SLC75A1, SMTN, SNTB1, SNU13, SOD2, SPARCL1, SPINK5, SPON1, SPTBN1, SQLE, SRPX, ST6GAL1, STAT1, STC1, STK24, STMN2, SULF1,
SVIL, TACC1, TACSTD2, TAF9B, TBC1D9B, TBL1XR1, TCN1, TDRD7, TENT5A, TF, TFAP2B, TFAP2C, TFF3, TFPI2, TGFBI, THBD, THBS2, TIMP3, TKT, TLR4, TM4SF1, TMEM123, TMEM176B, TNFSF10, TNIP1,
TNNI2, TOMM22, TOX3, TPD52, TRA2A, TRD, TRDV3, TRIB1, TRIB2, TRIM28, TRIM37, TRPM3, TSEN2, TSPAN13, TSPYL5, TUBA4A, TUSC3, TXN, UBA6, UBE2E3, UBXN7, UGCG, USP11, VAMP8, VCAN,
VPREB3, VSIG4, VWA5A, WASF1, WLS, WNT5A, WTAP, XIST, ZBED2, ZEB2, ZIC1
